# SA-441092

Organism: Homo sapiens
Source: Harmonizome dataset LINCS L1000 CMAP Chemical Perturbation Consensus Signatures
Set type: small molecule perturbation
Association: gene-small molecule associations by differential expression of gene following small molecule perturbation
Measurement: gene expression by L1000 assay

Decreased expression (1):
DNMT1
